Organism: Homo sapiens
Source: Enrichr library HDSigDB Human 2021
Set type: gene signatures collected for Huntington's disease research
Resource: https://www.hdinhd.org/

Genes (405):
NAV3 MYCBP2 RPL30 RPL11 FCGBP MED12L PEBP1 SLC2A5 S100A11 TMSB10 PHYKPL ZFP36 BLNK DDX5 FCGR3B ERICH1 UGGT2 SDK1 CHCHD7 CD53 RASSF4 SON TLR2 CTSC GPCPD1
PTPN2 ACTG1 SETBP1 BIN2 ZNF518A LPCAT2 SRGAP2 SUMF1 PTPRJ ZEB1 ARPP21 RPL5 FGD2 NFKBIZ FAR2 APOO RPL29 CD84 PDK4 TMSB4X VRK2 LRCH1 IGSF21 ADK FTL
PLEKHA7 ANKUB1 ZRANB2 CAPZA2 ITGB2 TAF1D CYFIP1 EEF1A1 MAP3K5 NCK2 WDFY3 TMEM156 IER3 TAB2 DSCAM SFPQ BCAR3 PKN2 RPLP1 SOCS6 KBTBD12 YTHDC2 CSF1R CTSL PAG1
ACTB TGFBR2 SLC4A7 PRP4K ENO4 HLA-DRA HSP90B2P TMIGD3 BMP2K RNF111 PLA2G4A PHACTR1 DLEU7 EML4 ADGRG1 ANKRD10 LMO2 RASA3 CSNK1A1 RGS10 UBE2J1 USP15 HNRNPDL TRIP12 NAALADL2
HMGN1 IL17RA ALOX5 RPS4X IPCEF1 SETX FCGR1BP ITPR2 GLCCI1 SERPINB9 PCP4 MAFB UVRAG UBB AP1B1 DIAPH2 RPS6 DTNB C1QA CHD9 SLC7A6 FTH1 VPS13C SYK RASSF8
RUBCNL HTRA1 ARB2A TPT1 SYT17 FUS EEF1A1P5 ARHGAP25 SCLT1 HNRNPC SP110 IRF8 LHFPL2 ARHGAP26 GLDN TTC17 PLEKHO1 CACNA1D CAPZB ALPK1 ABI1 ATP5F1E ATP8B4 SP100 RPS24
PRKD3 ID2 C1QC ENTPD1 PABPC3 SPRED1 PABPC1 ERC2 BIN1 TCF12 DOCK8 GDI2 TIAM1 B2M CD63 B3GNT5 RASGEF1C ITM2B CRYAB AOAH DENND3 SPP1 MGAT4A BHLHE41 LRRK1
CYTH4 JAK2 SCFD2 NRDC MERTK CCNL1 HNRNPCL4 SIPA1L2 HSPA1B EVL KLHL5 RPS19 NCK1 PRKCA ANKRD44 FCER1G IGSF6 MEF2A RYR2 N4BP2L2 ITGA9 S100Z WDPCP CKB GAREM1
NUP160 GCC2 SH3RF3 MCF2L IL21R A2M ITGAM PYHIN1 ANK2 TRANK1 ZNRF2 P2RY12 RTTN SPATA6 MNDA MPZL1 LILRA1 ITGB5 WSB1 CD83 ADAP2 MIS18BP1 PARP14 MEF2C CALM1
RABGAP1L SERP1 C3 LST1 PLP1 APBB1IP ESF1 EIF1 ST6GALNAC3 RPL32 GSN GPATCH2L FAM149A FOXN3 BACH1 HSPA1A RSRP1 ITFG1 RNF149 ARHGAP12 ATM LY86 RAB11A HNRNPA2B1 MKNK1
IL18 PAQR3 TUBA1A SYNDIG1 SCIN SAT1 NCKAP1L FNBP4 ATP8B1 MTSS1 SENP6 ARHGAP17 XRCC5 LILRA6 RPS27A SLC1A3 CTSV ARHGAP20 MPHOSPH8 ETV5 SAMSN1 ACTR2 LPAR6 GAS6 RPS25
MAP4K4 RPL19 PSMA1 PMS1 RCSD1 CD74 CX3CR1 LAP3 RPL23A PLEK PTPRC PENK CEBPB GPR34 NPL HECTD2 NCKAP5 EPC1 SLC9A9 RB1 FAM168A XAF1 EPB41L2 DNAJC13 MNAT1
USO1 DCTN4 GPATCH2 IBTK OSBPL6 PLD1 TGFBR1 GOLGA4 RTN4 EIF4A2 TPT1P8 ANKS1A SPTLC2 RGS1 BTG2 KCNIP4 KCNQ3 APPL2 PRMT2 JMJD1C RPL6 IL6ST VSIG4 HSP90B1 ST6GAL1
KCNIP1 IKZF1 LCP2 OPRM1 ARFIP1 HIVEP3 SKAP2 NAIP DYNLL1 SMURF1 GAPDH TTC14 AKR1A1 RPL14 NAV2 CEBPD PNN ZFP36L1 SRSF7 TUBA1B IER2 TMEM163 HDAC9 FYB1 LGMN
UBC OLR1 LILRB5 C1QB TPM3 CHSY1 SH3BGRL LILRA4 IFNGR1 LYN SERF2 FCGR3A NPC1 RPS7 RPL15 LILRA2 OGFRL1 HSPA5 CPEB4 LILRB2 MT2A JAZF1 ACTR3 HNRNPCL2 RCBTB2
LILRB1 GRID2 OTULINL WDFY4 CDK6 TTC28 TMEM176B HERC1 LILRA3 HNRNPCL1 BOD1L1 FCGR1A CUL1 ACER3 LYST ANXA4 RPS23 FRMD4A TLN2 CD14 ZDHHC21 ATP5F1EP2 TLR1 PLCL2 SHTN1
MT1X EIF5 ADAM28 ASCC3 PNISR

Set: Genes Down-Regulated In Microglial Cells Of HD Patients Vs Control PMID32681824
Study: PMID:32681824
